BRD-A39093044_2-[(chloroacetyl)(3-methoxyphenyl)amino]-N-(2-phenylethyl)-2-thien-2-ylacetamide_PC3_6.0_h_10.0_um
Homo sapiens, Harmonizome dataset LINCS L1000 CMAP Signatures of Differentially Expressed Genes for Small Molecules

Set type: small molecule perturbation
Association: gene-small molecule associations by differential expression of gene following small molecule perturbation
Measurement: gene expression by L1000 assay

Increased expression (89):
- CA1 (carbonic anhydrase 1)
- MMP12 (matrix metallopeptidase 12)
- NAMPT (nicotinamide phosphoribosyltransferase)
- GAREM1 (GRB2 associated regulator of MAPK1 subtype 1)
- KCNK1 (potassium two pore domain channel subfamily K member 1)
- BAG3 (BAG cochaperone 3)
- AKR1C1 (aldo-keto reductase family 1 member C1)
- NQO1 (NAD(P)H quinone dehydrogenase 1)
- CHI3L1 (chitinase 3 like 1)
- DUSP1 (dual specificity phosphatase 1)
- KRT6B (keratin 6B)
- CXCL8 (C-X-C motif chemokine ligand 8)
- NRCAM (neuronal cell adhesion molecule)
- HSPA6 (heat shock protein family A (Hsp70) member 6)
- PMAIP1 (phorbol-12-myristate-13-acetate-induced protein 1)
- CD55 (CD55 molecule (Cromer blood group))
- SQSTM1 (sequestosome 1)
- GPM6B (glycoprotein M6B)
- STC1 (stanniocalcin 1)
- AKR1C3 (aldo-keto reductase family 1 member C3)
- UGDH (UDP-glucose 6-dehydrogenase)
- ABCC1 (ATP binding cassette subfamily C member 1 (ABCC1 blood group))
- TP63 (tumor protein p63)
- CHAC1 (ChaC glutathione specific gamma-glutamylcyclotransferase 1)
- MAP1LC3B (microtubule associated protein 1 light chain 3 beta)
- JUN (Jun proto-oncogene, AP-1 transcription factor subunit)
- IER5 (immediate early response 5)
- EIF1AY (eukaryotic translation initiation factor 1A Y-linked)
- HSPA8 (heat shock protein family A (Hsp70) member 8)
- SLC7A11 (solute carrier family 7 member 11)
- 1060P11.3
- HMOX1 (heme oxygenase 1)
- CEACAM7 (CEA cell adhesion molecule 7)
- GCLC (glutamate-cysteine ligase catalytic subunit)
- SERPINH1 (serpin family H member 1)
- DNAJB1 (DnaJ heat shock protein family (Hsp40) member B1)
- CRYAB (crystallin alpha B)
- RPS4Y1 (ribosomal protein S4 Y-linked 1)
- ME1 (malic enzyme 1)
- DSP (desmoplakin)
- HSPA1A (heat shock protein family A (Hsp70) member 1A)
- CBS (cystathionine beta-synthase)
- KLF2 (KLF transcription factor 2)
- GCLM (glutamate-cysteine ligase modifier subunit)
- DST (dystonin)
- UPP1 (uridine phosphorylase 1)
- AKR1C2 (aldo-keto reductase family 1 member C2)
- LCN2 (lipocalin 2)
- DDIT3 (DNA damage inducible transcript 3)
- KLF4 (KLF transcription factor 4)
- STC2 (stanniocalcin 2)
- CDKN1A (cyclin dependent kinase inhibitor 1A)
- KLF5 (KLF transcription factor 5)
- HSPB8 (heat shock protein family B (small) member 8)
- ATF3 (activating transcription factor 3)
- CD24 (CD24 molecule)
- ISG20 (interferon stimulated exonuclease gene 20)
- FTH1 (ferritin heavy chain 1)
- UCHL1 (ubiquitin C-terminal hydrolase L1)
- RHCG (Rh family C glycoprotein)
- NPC1 (NPC intracellular cholesterol transporter 1)
- S100A9 (S100 calcium binding protein A9)
- ZFP36 (ZFP36 zinc finger CCCH-type)
- HTATIP2 (HIV-1 Tat interactive protein 2)
- NEAT1 (nuclear paraspeckle assembly transcript 1)
- P4HA2 (prolyl 4-hydroxylase subunit alpha 2)
- JUNB (JunB proto-oncogene, AP-1 transcription factor subunit)
- CXCL2 (C-X-C motif chemokine ligand 2)
- CEBPG (CCAAT enhancer binding protein gamma)
- IL6 (interleukin 6)
- PPARD (peroxisome proliferator activated receptor delta)
- IRS2 (insulin receptor substrate 2)
- CLCA4 (chloride channel accessory 4)
- CD9 (CD9 molecule)
- RAP1GAP (RAP1 GTPase activating protein)
- NDRG1 (N-myc downstream regulated 1)
- CXCL3 (C-X-C motif chemokine ligand 3)
- HK2 (hexokinase 2)
- ARHGEF2 (Rho/Rac guanine nucleotide exchange factor 2)
- DDIT4 (DNA damage inducible transcript 4)
- SEL1L3 (SEL1L family member 3)
- SPRR3 (small proline rich protein 3)
- LPAR2 (lysophosphatidic acid receptor 2)
- SLC2A1 (solute carrier family 2 member 1)
- FOLR1 (folate receptor alpha)
- COL9A2 (collagen type IX alpha 2 chain)
- CADM1 (cell adhesion molecule 1)
- HSPH1 (heat shock protein family H (Hsp110) member 1)
- SPEN (spen family transcriptional repressor)

Decreased expression (48):
ADRB2, ALCAM, ARHGAP29, ARHGDIB, B3GNT1, BUB1, CCN1, CCNA2, CDC20, CDC42EP3, CENPA, CPS1, DPYSL3, ECD, ELK3, ENC1, EREG, EZH2, F2R, FKBP1A, GLIPR1, HMMR, HOXA10, HPGD, IGFBP1,
KIF20A, KRT7, LMO2, MAPKAPK3, NPY, PDGFC, PIP, PLK1, POSTN, PSMB8, PSPH, PTTG1, SEPHS1, SERPINE1, SMARCA1, SORL1, SOX11, SPARC, ST6GAL1, SUB1, TMEM45A, UGT2B28, VCAN
